Silenced gene: STK17B
Species: Homo sapiens
Database: CM4AI KOLF21J CRISPRi Gene Perturbation Atlas, Harmonizome

Up-regulated genes (234):
AAGAB, ACOT1, ACP4, ACP7, ACSM1, ADAMTSL2, ADRA1B, AGR2, AKR1C1, AMPD1, ANKDD1A, ANKRD63, ANKRD66, ANXA13, APLP2, ARHGAP27, ARHGDIB, ARMCX6, ARR3, ART1, ASB11, ASB2, ATAD3A, ATP2B2, ATP5F1D,
ATPAF1, AVPR1A, AZGP1, AZIN1, B3GNT5, BDKRB2, C22orf42, C2CD4A, C6orf58, CAPN11, CARNS1, CASD1, CBX4, CCDC196, CCN3, CCNB3, CCNJ, CCR7, CCS, CD2AP, CD33, CD79A, CELF6, CFAP100, CIB4,
CLDN22, CLEC4A, CLN3, CPSF4L, CRIP1, CSAG3, CSTL1, CWH43, CYP2C19, CYP3A43, DEPP1, DES, DKK1, DNAH8, DPM2, DPPA4, DRICH1, EDAR, EEIG1, EIF4E1B, ELAC1, ESR1, EXTL3, FAM161A, FAM161B,
FAM43B, FBN2, FGF7, FNDC8, GABRA6, GABRD, GALR3, GFRA3, GLIPR2, GMPR2, GPAT2, GPR6, GPRC5A, GRHL2, GRHL3, H1-10, H2AC17, HAPLN2, HJV, HNRNPF, HNRNPU, HRH1, HTR1B, HUS1B, IFIT1,
IL5RA, IL9R, INPP5B, ITIH2, KCNIP3, KCNK3, KCNK9, KCNMB4, KCNU1, KLHL1, KRT81, LCN2, LGALS2, LHX5, LIF, LOC124900192, LOX, LPO, LRRC31, LRRN4, LSAMP, LSM14A, MAP1LC3C, MAP2K4, MED13L,
MEPE, MINAR2, MMP12, MSX1, MUSTN1, NCCRP1, NEK7, NEU4, NMUR2, NPFFR1, NR1I3, NRF1, NT5E, NTRK2, NUTM2G, OASL, OR1F1, OR2A7, OR2B6, PADI1, PCDHGA2, PCDHGB2, PCDHGC3, PIGH, PLA2G10,
PNLIPRP2, PNMA5, POLA1, PPP1R14C, PRDM12, PRDM13, PRDM6, PRH2, PRR18, PRRT4, PTGER1, PTGFR, PTGS1, PXT1, RAD21L1, RBM20, RECK, RIMBP3, RNASE1, ROBO3, RRAD, RREB1, RTL8A, S100Z, SAFB,
SAMD8, SART1, SCARA5, SCN2A, SERPINE1, SEZ6L, SFTPB, SHISA3, SLA, SLC22A11, SLC35E2B, SLC36A2, SLC41A2, SLC6A3, SMIM24, SMOC2, SOX30, SPINT3, SPPL3, ST6GALNAC2, STYXL2, SULT2A1, SVEP1, SYCP2, TBX20,
TEX38, TFPT, THTPA, TINAG, TMEM121, TMEM176A, TMEM179, TMPRSS11F, TNFSF13, TREH, TRIM34, TTC21A, TVP23C, TWSG1, TYSND1, USP9X, WFDC13, WNT16, ZBED6, ZC3H7A, ZCWPW1, ZFP82, ZMYND15, ZNF254, ZNF436,
ZNF449, ZNF544, ZNF592, ZNF593OS, ZNF648, ZNF70, ZNF85, ZPBP, ZSWIM5
